# Cell-essential genes in BICR 10

Organism: Homo sapiens
Source: BioGRID ORCS
Library: Human Improved Genome-wide Knockout CRISPR Library (CRISPRn, knockout, Cas9)
Format: Pool, negative selection
Genes scored: 17995
Analysis: MaGeCK
Hit criterion: Score.3 (FDR) < 0.05
Study: Chai AWY (2020), PMID 32990596

Authors screened for genes whose KO resulted in decreased fitness in this oral squamous carcinoma cell line

Hits (1383):
PPP1R8, ARFRP1, CDC27, CENPM, BRF1, TPI1, ARPC4, NCBP2, DTL, CRCP, EIF4A3, PSMG4, MEPCE, PSMB5, ATP2A2, RPL13, VARS1, BIRC5, AURKB, HSPA9, FAU, WDR77, RPS8, RRM1, RPS19,
POLR2H, GPN1, SF3B3, SNRPD3, CPSF3, WDR18, DUT, RHEB, GPX4, ALDOA, UBE2M, CTDP1, CKAP5, BUD23, AARS1, SF1, SOD1, INTS6, RPE, CTCF, DDX56, DYNLRB1, GPN2, CCNK, ARL2,
CRNKL1, PUF60, ATP6V0C, SF3B6, CLP1, POP5, SNRNP25, HNRNPL, NAA50, GSPT1, RPA3, POLR3A, MRPL21, EIF2S3, SEC13, PHB2, TRMT112, POLR3H, CCT3, SBDS, GMPPB, POLR2F, RUVBL2, QARS1, VPS28,
PSMB3, CIAO2B, NAT10, GUK1, CDC16, TBL3, PPWD1, TBCD, WDR43, RPL28, MAK16, SRSF2, PSMD11, ALG2, MED11, SNRPD1, VCP, SNRPF, U2AF1, PRMT1, DDB1, POLR2A, PRPF31, INTS11, POLD1,
SARS1, LONP1, TIMM10, EIF2S1, SKIC8, MARS1, ESPL1, DDX47, NLE1, MCM2, RPL23, SYS1, EIF1AX, MOCS3, TRIAP1, PCID2, RPL27A, RCC1, RPS3, SMU1, KIF11, PRPF8, TRAPPC3, PGD, LAS1L,
NRF1, AP2S1, TONSL, TAF6, RPL8, RFC5, PWP2, SNU13, CDK1, CSE1L, RPL36, CDK7, POLR2G, PRPF38A, TUBG1, COPS5, DDX54, GNB1L, COPB1, CARS1, NSL1, ENO1, MRPL34, TELO2, MCM7,
KIF23, ORC6, ADAT3, PSMB4, DHDDS, PTPMT1, POLR3B, DDX21, DDX20, EIF3B, CHMP2A, SNRPD2, PFDN2, BOP1, UFD1, RANGAP1, SACM1L, TPT1, DKC1, LUC7L3, EIF3I, SNAPC3, PES1, CDK9, EIF3A,
BANF1, TBCB, ABCE1, POLR1F, PSMA7, KAT8, CDIPT, NIP7, OSGEP, NHLRC2, RBM14, RPS16, CDC123, ERH, FARSB, SRP19, RPLP0, ELP1, THAP1, GINS2, WEE1, NIFK, FARSA, DDX51, NUP93,
ANAPC1, RPL10A, GPI, GTF3C5, FNTB, ACTR1A, ACTR10, AQR, WDR75, TRIM37, MAD2L1, MDN1, RBBP4, CRLS1, SARS2, MED20, SMC1A, HCFC1, SF3B5, LAMTOR2, DHPS, SUPT5H, UFC1, LARS1, RPA2,
LSM7, RAE1, UTP6, EPRS1, ANAPC10, COPZ1, PRPF19, GINS4, SPC24, TSLIG1, POLRMT, DDOST, PYROXD1, DDX18, CDC23, MCM5, ATP6V1A, RAD51, ELAC2, USP36, SDHC, RPL11, RPS23, RRN3, TUBB,
PPP4C, RRS1, PKMYT1, ARMC7, PSMC6, PRMT5, RPS4X, SUPT6H, SF3A3, ILF3, NARS1, INCENP, MED27, NUP133, EIF2B3, UBA52, UBL5, PMF1, POP1, ALYREF, RPL37A, PRIM1, SEPSECS, EIF3D, PLK1,
RAN, NELFCD, UBE2I, LRR1, THG1L, POLR2D, UTP20, CPSF2, UBTF, COPS6, C19orf53, SRSF1, MARS2, HAUS1, RBX1, SSU72, EEF2, UBA1, RACK1, BUB3, TUBGCP4, RABGGTB, RBBP5, PREB, POLR2L,
KIF18A, YRDC, PCBP1, BCAS2, FERMT2, SNF8, SETD1A, ABT1, H2BC9, NUP155, CHEK1, FEN1, CDT1, EFL1, ABCB7, DHX37, ERCC3, SF3B4, WDR3, NUP205, POLR1E, POLR3E, XAB2, TTC27, PARS2,
PFDN6, SF3B1, OGT, PDRG1, PNKP, SRSF7, TSR2, MRPL47, MTREX, RTCB, NUP85, WDHD1, TXNL4B, DNLZ, PSMD12, PSMB7, TOP2A, MED31, TSR1, POLR3K, GNL3L, TXNL4A, RAD17, CDC42, ELP5,
TRAPPC1, UTP4, HNRNPK, NOP16, VRK1, WARS1, TRAPPC8, DOHH, CHMP7, G6PD, PSMA6, UXT, PSMA2, TOE1, RPL18, SYMPK, CTU1, IMP4, CTU2, RPAP1, SNAPC1, EIF5A, NUBP1, IPO11, HAUS5,
OIP5, CENPA, PRPF38B, GRWD1, PFDN5, FDXR, TRMT5, NCAPG, CENPW, NPLOC4, ATP6V0D1, RAC1, SSRP1, TOMM22, PSMC3, YARS1, CHCHD4, MTOR, PCNA, SRP54, NOL9, NOP56, RPS11, EIF1AD, GTF2A2,
DCTN5, MYC, SIN3A, UTP25, RFC3, NSF, COPA, POLR2E, TRMT6, VPS53, EIF3F, GTF3C2, CCT8, NAPA, DYNC1I2, TICRR, SAE1, KARS1, SMC6, EIF2B4, EFTUD2, DNAJA3, PGS1, RPP30, VBP1,
TUBGCP2, RRP7A, ACTL6A, PRC1, GTF2H3, POLE, RAD51C, HSCB, GEMIN4, GTPBP4, UBA3, POLD2, MAX, MRPL38, POLR2I, POLR3C, CAPZB, METTL16, EIF2B2, CCT7, NDC1, SNW1, RBM25, MTPAP, GET3,
NCBP1, CHAF1B, NFE2L2, GPKOW, PPIL2, PINX1, TPRKB, TOP3A, DMAP1, INTS10, PAM16, ELP3, RPP38, PHAX, XRCC5, SUPV3L1, IARS1, POLR1H, LSM4, RRP1, MRPL44, PSMB2, POLR2B, ALG1, LARS2,
USP39, DBR1, ARIH1, MAD2L2, POLR1B, TARS1, SRSF3, RPL18A, CNOT3, EIF2B5, CHMP6, PDCD11, NCAPG2, PMF1-BGLAP, MRPS21, NGDN, RFC2, LETM1, MYBBP1A, MYH9, RPL4, SMC5, KPNB1, IMP3, ANKLE2,
PAFAH1B1, PHF5A, LSM11, POLR2C, FDX2, RPF2, WDR70, ZPR1, SNRNP200, MVK, GINS1, RPL13A, RPF1, CPSF1, RPS20, RNGTT, URM1, HINFP, PNPT1, ACTR2, TIMM22, DHX8, SAMM50, RBMX, RPS9,
SGO1, EIF4A1, RPS21, B4GALT7, VMA22, PSMD2, NVL, TOP1, SPOUT1, SS18L2, EIF6, SEH1L, TUT1, LSM2, URB2, SART3, NAA15, CFAP20, ARCN1, MRPS27, GLRX3, MRPL28, MFAP1, CAND1, PAK1IP1,
RSL1D1, DIMT1, ORC4, WNK1, GTF3C4, XRCC6, CDC20, SMC3, YAE1, DDX49, SRFBP1, PNO1, PIK3R4, SNAPC4, TAF1B, CINP, HEATR1, DDX1, EXOC3, ANAPC2, DDX11, GEMIN6, TACC3, DAD1, ANAPC5,
MRPL55, ELP6, AFG2B, SNUPN, CSNK1A1, PDPK1, SKP1, RPLP1, GFER, EAPP, GTF3C1, HYPK, EXOSC4, SRCAP, TRNT1, TUBGCP6, RMP24, NOP58, NOL10, THOC2, EXOSC6, HNRNPU, STRAP, DCTN3, ADSL,
GRB2, NRBP1, RMP64, WDR46, SPDL1, TKT, WDR7, TARDBP, KNTC1, PMPCA, CTDNEP1, DTYMK, WDR1, DDX5, ATP6V1H, MRGBP, RBM19, TP53RK, NOB1, RRP9, PABPN1, PSMD4, TOPBP1, SLC35B1, RPS13,
TIMM29, TTI2, GNL3, GRPEL1, WDR33, ATP6V1B2, SF3B2, USP5, DOLK, ING3, DDX10, MTG2, NOL6, THOC5, MCM3AP, LEMD2, ZFX, PHB1, PPA1, DDX52, NR2C2AP, PPP1CB, BCL2L1, CCND1, BRF2,
PRPF40A, ISG20L2, RPLP2, CLNS1A, INTS2, PLRG1, VARS2, FBXO42, TANGO6, SRPRB, SNAPC2, MRPL16, PSMD3, PDCD7, SMG6, POP4, NUBP2, SUPT4H1, TTC1, EFR3A, RBM33, ZNF207, DYNC1H1, NOLC1, H2BC4,
SRBD1, MRPS26, CDC45, DHX36, FCF1, PGGT1B, LSM5, PELO, UBE2S, DCTN2, DCTN6, ISCU, PRPF4, PMPCB, CHAF1A, ATP6V1E1, SNRPB, CDC37, GEMIN5, RBM17, ATR, SMC4, RPS7, NUF2, LMNA,
ITGB5, GPN3, FSAF1, POLR1C, COPB2, COPS8, RICTOR, HDAC3, ANAPC11, RBBP8, GBF1, ANAPC4, MED21, AIFM1, MRPL17, HAUS4, TAF1C, AIRIM, URI1, TCP1, ERCC2, FNTA, XPO5, RPP14, WDR36,
PSMD1, ORC5, RINT1, HAUS6, MCM3, MRPL11, LSM10, CHMP4B, CIAPIN1, PSMA5, SLC7A6OS, INTS15, MED6, RNMT, MMS19, CDK5RAP3, CLSPN, PDCL, HAUS3, GGPS1, RPL3, MVD, NUP43, AMD1, UTP18,
GARS1, MLST8, SNRNP35, MFN2, NMD3, PPP1R11, AATF, SEPHS2, EIF5, MRPS34, MED4, MRPS18C, EXT1, EXOSC9, MED22, COASY, RPAP2, TEX10, INTS4, PCYT1A, THOC3, WDR83, NUCLEOLIN, GTF2F2, MRPS12,
EWSR1, RPS18, DHX15, PSMA4, PQBP1, POLR2M, ZFC3H1, CHERP, DNAAF10, TUBA1B, PSMA3, RTEL1, KANSL3, PPP2R1A, HJURP, NUFIP1, KTI12, FZR1, TUBGCP3, TFIP11, HNRNPH1, GTF2B, MRPS7, NDC80, NOP9,
DPH3, CDC73, THOC1, RPA1, RRM2, METTL1, H2AC17, UTP11, CRKL, USP7, CENPN, PKM, ELP2, SRSF11, HTATSF1, WDR74, ELOB, YKT6, APIP, MED12, TRMT61A, TOMM40, ELP4, SSBP1, JUN,
EDF1, GAK, NUDT21, RPL5, AHCTF1, U2AF2, PPP2CA, DDA1, TRAPPC11, GTF2H1, DDX59, CENPC, SPC25, BRD4, RPTOR, RAD1, RACGAP1, GPS1, LSG1, EXOSC3, PSMB6, FAAP24, UFM1, RAD51D, TUBE1,
LIMS3, UPF2, MRPS22, MRPL23, IGBP1, BRIX1, YJU2, SNAPC5, CMPK1, HSPA8, HNRNPM, OPA1, ACTB, ARPC3, RPL19, MRPS5, EIF3J, RPL35, GEMIN8, DNM2, LYRM4, TARS2, SLC35B2, CIAO3, ARID2,
COG8, SUPT16H, CFL1, PSMD13, DAP3, BSG, PSMD6, LTO1, POLA1, CDC7, SAP30BP, TSG101, POMP, PIK3CA, IARS2, ZBTB11, SNRNP70, SDE2, ARF4, RPL27, TUFM, UPF1, NCAPH, NOC2L, MED26,
GART, TFAM, PCBP2, PSMA1, LIN52, SRPRA, GTF2H2C, SF3A2, EXOSC2, XYLT2, CSTF3, RBM28, RBBP6, ZNF593, CCDC144NL, PRELID1, CFAP298, YARS2, ARGLU1, NKAP, NHP2, PRCC, PPP1R7, ABCF1, COPS4,
RMI1, PSMC4, ATP6V1F, ICE1, RPN2, NOM1, MRPS35, COG2, MRPS25, DDX27, DDX6, UBE2N, MAPKAP1, NSMCE3, BARD1, ALG11, NUP107, ZC3H8, MRPL36, WDR12, SNRPA1, NUDC, MCM4, SNRPA, MRPL27,
CLASRP, ECD, SLC3A2, KDM8, RPS15, POLR3D, ELL, RPL30, MRPS14, RIC1, ACTR3, TINF2, PISD, RPS6, NEDD1, HAUS7, NUP214, FNBP4, AFG3L2, CCNA2, GAPDH, SMG5, NOPCHAP1, CHORDC1, NOL8,
EXOC5, NUP160, AFG2A, MRPS23, RFC4, CSK, NOP14, EXOSC5, AURKAIP1, LIN7C, NAA25, NIPBL, NOP53, EXOSC7, RPS29, TTC4, ZNHIT2, TAF4, PSMG3, SYT15, NELFB, H2BC3, PPIL4, POM121, ATP6AP1,
MRPL4, ATXN10, MAT2A, BMS1, VIRMA, MRPL24, RPS12, TWNK, MRPL46, RPS2, GEMIN7, ALG14, WDR25, FOSL1, NOL12, CWC22, MRPS11, PAF1, RPP21, CDC6, SCFD1, EEF1G, TAMM41, RPL36A, CUL1,
METTL17, DPY30, DNAJC17, ELOF1, RAD9A, LSM6, EIF2S2, RPS5, PTK2, SHQ1, NARS2, CCT5, KIN, IMPDH2, DHX16, SUGP1, PELP1, TAF10, MAGOH, GEMIN2, SASS6, UBA5, WDR55, TAF1, BANP,
DHX9, TSEN15, KCTD10, TRRAP, IPO9, DNM1L, PPAN, RNASEH2A, U2SURP, NR2C2, ATMIN, CENPE, PGLS, WARS2, GLE1, RPL15, TAF1A, RCL1, RIOK2, TXN, EBNA1BP2, FBXO5, SMC2, TIMM9, VPS13D,
SF3A1, DDX39B, LRPPRC, GINS3, WDR82, NAA20, MRPL20, RAB6A, TIMELESS, ZBTB17, TNPO3, PTBP1, PPP1R12A, TSEN2, MIPEP, CACTIN, FARS2, NOC4L, MED28, DDX24, CENPK, YY1, CDC26, AHCY, RANBP2,
SRSF6, EIF3C, PLK4, CENPI, SMNDC1, NPAT, CDK11A, FKBPL, CDAN1, MCPH1, MCRS1, TSC22D2, LENG8, TIMM13, MRPL43, PTTG1, STX18, CLCC1, UFL1, INTS7, BLM, HAUS8, GABPB1, SFSWAP, ATP1A1,
RNF4, FGFR1, XRN2, MRPL37, ZNHIT6, GTF2F1, ATP6AP2, VMA12, COPG1, XPOT, PUS3, MRPL41, RPL35A, TRMT10C, TEAD1, MRM2, LTV1, NCAPH2, ATP6V1C1, NAA30, GET1, EP400, TAGLN2, SDAD1, PAXIP1,
PTPA, THOC6, SPCS3, GTF2H4, NUP50, CNOT1, PSTK, RPL14, EIF4E, URB1, FUBP1, INTS1, SRF, BYSL, NCAPD3, IPO13, UBA2, FOXK1, ORC3, SSB, MED18, WBP11, PABIR1, TMEM258, RPS24,
THOC7, ESF1, TOMM70, CCAR1, TFB1M, GABPA, TUBA1C, ETF1, TEFM, DGCR8, ENY2, VPS54, GTF3A, MED29, SLC25A26, VPS72, HUS1, ANKRD49, POLG2, NUP35, ALS2CL, EIF5B, RANBP1, COPS2, GATC,
ITGAV, SNRNP40, NBAS, EMC2, ZCCHC9, PSMD7, EIF4B, NOP10, USP37, RBM39, RPSA, NDOR1, TRAPPC5, YPEL5, WDR48, RPS15A, GAR1, LAMTOR4, GGA1, MRPS24, SKA2, QRSL1, VPS52, EIF1, RNPC3,
MED30, PRPF6, MRPL54, DR1, TRUB2, POP7, IREB2, CDC40, ERCC6L, MRPS2, EIF3E, EXOSC8, BAZ1B, SKP2, H2BC15, RPS19BP1, GATB, NDE1, ICE2, GOSR2, NUS1, SRP14, KCMF1, CIAO1, TMA16,
CTPS1, ASCC3, ARHGAP11B, NUP98, LCE2A, ARMC5, ZBTB35, EXOC1, RPIA, BUB1, ZNF335, RPUSD4, NUP37, ANKRD11, ATP6V1G1, NCKAP1, RRAGC, LSM14A, PFN1, UFSP2, NUDCD3, CCDC174, UTP15, GTF2E1, LARP1,
DNAJC9, FANCA, RTF1, SAFB, ARF1, INO80, PTPN23, NUTF2, YTHDC1, NPEPPS, RTF2, RPAP3, MRPL52, DUXA, TTF2, MRPS30, XRCC3, GPRIN2, ELOC, SLU7, NACA, E2F3, RPS14, TOMM20, PDE4D,
DSCR4, KRR1, SCGB1C1, RPL32, MMS22L, MRPL9, NSA2, FIP1L1, ADAT2, POLE2, MRPL19, INTS9, GMPS, SEC62, WDR5, GTF2E2, TLK2, RPL24, ATG9A, USPL1, NSMCE1, RPL7A, NUP58, CENPL, RNF40,
H3C8, CHMP3, VPS51, BRD7, DICER1, XRCC2, BRAP, UBE2H, ACIN1, TIMM44, HIRA, TNPO1, OGDH, B3GALT6, NEDD8, SBNO1, COPE, ZNF236, VPS18, HARS1, TGS1, GNL2, ISCA2, KANSL2, SRPK1,
WTAP, RPL31, SMG7, RBM26, DHX35, EIF3CL, WDR24, TAF12, PHF6, CXXC1, PAXBP1, CARNMT1, LSM3, H2BC5, TMEM201, STN1, MRPL22, SEC61G, RPL26, UBE2D3, RPL23A, ALG1L1P, SAP18, NRDE2, GTF2H2,
RPL6, TERF1, RPL38, AK6, YBX1, RPL7, RPL22, RPS28

Cells: BICR 10 (Oral Squamous Cell Carcinoma Cell Line)
Setup: Timecourse, 18 Days
Phenotype: cell proliferation
